CPC004 HA1E 6H-ag 957-10.0
Homo sapiens, Enrichr library LINCS L1000 Chem Pert

Set type: genes differentially expressed after treatment with a drug or compound
Resource: https://clue.io/

Up-regulated or higher (141):
ABCA4, ACTG1, ADAM10, ADCYAP1, ADH5, AK2, AKAP9, AKR1C2, ALDOB, AP2S1, APOE, ARHGEF3, ASRGL1, ATAD2, ATXN7L1, AURKA, BAX, BSPRY, BTF3P11, C2CD5, C5, CA4, CACNA1D, CACNA1F, CAT,
CBLL1, CBX3, CCL25, CCNA2, CCND2, CD28, CD33, CD40, CDH3, CDHR1, CFH, CHIT1, CLASP2, CNTN1, COL1A1, CPA4, CRY2, CTF1, CYP2J2, DDX18, DERA, DICER1, DNAH9, DOK4, DPM2,
DRD2, DYNC1LI1, E2F3, EDA, EI24, ELP4, EPOR, EPS8, ERBB3, ERLIN1, FBL, FBXL12, FBXL6, FBXO9, FOXJ2, FRS2, GARRE1, GCLC, GET1, GFAP, GNRHR, GPATCH1, GPC1, GPR22, GTSE1,
GUCY1B1, GYS1, GZMH, HDAC6, HDGFL3, HEMK1, HERC6, HIGD1B, HNF4G, HSD17B11, HSP90B1, HSPB1, HSPH1, IGHM, INVS, ITGB3, JUN, KCNH6, KIAA0753, LAP3, MAIP1, MAP2K2, MEIS3P1, MELK, MNAT1,
MPC2, MT1G, MTMR7, NBR1, NCR3, NPBWR2, NR0B1, NR0B2, NR2F6, NREP, NRF1, OXSR1, PHGDH, PKP3, PNLIPRP2, POLD4, PTK2B, PTMA, RBM12B, RBM15B, RETREG2, RNF34, SDHB, SIRT3, SLC27A3,
SMC1A, ST3GAL6, SYNGR3, TAF1A, TAF4, TAS2R4, TBC1D1, TDRD3, TJAP1, TRIM13, UBE2C, UTP25, VCAM1, VWA7, WASHC3, ZNF586

Down-regulated or lower (108):
AASDHPPT, ABCC6, ABCC8, ABCG1, ACAA2, ACOT7, ACTL8, ADAM28, ADK, AKR1C1, AKT1, ALDH9A1, ALDOA, ANXA11, AOX1, APOA1, AQP1, ARID5B, ATP5MG, ATXN10, BICD2, BRD4, CAD, CALM1, CCDC15,
CCL5, CD63, CDC42, CHRNA5, CLDN11, CLEC1B, COL6A1, COPZ1, CTNND1, CTTN, CUL9, CYB5R2, CYP2C9, DACH1, DAXX, DEGS1, DHRS7, DNAH6, DRAM1, EGFR, EHD1, EHMT1, EIF1AX, ETF1, EYA2,
FAIM, FAM162A, FKBP4, FMO2, FOXD2, FUT9, GATA3, GMDS, GNAS, GOLPH3, GTF2E2, HBS1L, HCN2, HLA-DMA, HOMER2, ID4, IKBKE, KATNA1, KCNJ16, KHDC4, KRT14, LDB3, LHCGR, LINC01565, LSR,
MAPKAPK2, MTCL1, MTFR1, MYL9, MYO10, NPR2, NPRL3, NUS1P3, OPLAH, PGRMC1, POP4, PRKCI, PSMD9, RAB5IF, RECK, RGS2, RNH1, SEC61A2, SNTB2, SPAG7, SPDL1, STAT5B, TAFAZZIN, TALDO1, TEP1,
TP53BP1, TSKU, TXNL4B, USP6NL, WASF3, XBP1, YRDC, ZNF148
